Gene list: SA-1920013
Species: Homo sapiens
Database: Enrichr library LINCS L1000 Chem Pert Consensus Sigs
Set type: genes differentially expressed after treatment with a drug or compound
Resource: https://maayanlab.cloud/sigcom-lincs/#/Download

Up-regulated or higher (248):
A2M, ABCA2, ABCC5, ABCG1, ACP5, ACSL5, ACSM3, ADCY9, ADGRF5, AHSP, ALDH2, ANXA4, AOC1, AQP8, ARMCX2, ARNT2, ATP2C2, ATP5MC2, ATP9A, BCAS1, BCL2L1, BEX1, BTBD3, C4BPA, CA12,
CA2, CACNA2D2, CASP10, CD300A, CD302, CD38, CD74, CDC25B, CDH11, CEACAM5, CEACAM6, CEACAM7, CEBPA, CENPB, CFD, CFH, CHST12, CLCA4, CLGN, CPA3, CREB3L1, CRISP3, CRYM, CXCL12, CXCL14,
CYBA, CYCS, CYTIP, DACH1, DCN, DEFB1, DEPP1, DLG3, DMBT1, DNAJC12, DNASE1L3, DOCK1, DPM3, DPYD, DUOX2, DYNLT1, ECI1, ELOB, EPHA3, ERLIN1, ESR1, FAM13A, FAM8A1, FBLN5, FBXW12,
FCGBP, FGFR3, FHL1, FIS1, FOXF1, FOXF2, FRZB, FXYD3, GCC2, GDF15, GFRA1, GIMAP4, GJA1, GLT8D2, GMPR, GPX3, GSDMB, GSE1, GSTM3, HBB, HBD, HCFC1R1, HDAC1, HEY1, HK2,
HLA-DPA1, HOPX, HOXC10, HSD11B2, HSD17B2, ID1, IFRD1, IFT27, IGFBP5, IL13RA2, IL20RA, INSM1, ITM2C, JCHAIN, KANK2, KDM3A, KLF4, KRT13, LEFTY1, LIMCH1, LRRC31, LTBP1, LTBP4, LUM, LXN,
LY75, LY96, LYPD3, LYZ, MAGEA3, MAGEH1, MAN1C1, MAP7, MAZ, MB, MECOM, MGLL, MGP, MKKS, MN1, MPC1, MS4A12, MSMB, MTMR11, MUC13, MUC5B, MYLIP, NDRG1, NDUFA7, NME4,
NNMT, NPAS2, NPEPL1, NR2F1, NR2F6, OBSL1, OLFM4, PAPSS2, PBX1, PCDH1, PCGF2, PCSK1, PDGFD, PDGFRA, PDLIM3, PDXDC1, PDZRN3, PER2, PITX1, PLAC8, PLBD1, PLCB1, PMM1, POLR2I, PPP1R3C,
PRKACB, PRKX, PROM1, PSCA, PTCH1, PTGER2, PTPRN2, PUDP, RAB40B, RCAN2, REEP1, RETREG1, RGS1, RGS5, RHOBTB3, RNASE1, RNASE6, RNASET2, RRBP1, RTN2, S100A7, S100P, SAMSN1, SCD5, SCNN1B,
SELENBP1, SEMA5A, SEPHS2, SERTAD3, SIK1, SLC26A2, SLC2A10, SLC3A1, SOCS2, SPAG16, SPINK2, SPINK5, SRGN, SSBP3, SSPN, STXBP2, SUB1, SUPV3L1, TDP2, TENT5A, TENT5C, TFF1, TGOLN2, TIMM9, TJP3,
TMEM158, TMEM176A, TMEM176B, TMEM45A, TMPRSS4, TMX4, TOB1, TOX3, TPBG, TPM2, TPM4, TRIM31, TSPAN1, TSPAN12, TSPAN13, USP7, WFDC1, WWTR1, XAB2, ZEB1, ZNF160, ZNF331, ZNF580

Down-regulated or lower (246):
STEAP1 RGS20 AKR1C2 KRT14 DMD COL11A1 ERG28 LMO3 HSPH1 ATP6V1C1 EIF1AY CCN1 SERPINB2 MICAL2 FABP7 HACD1 SERPINB7 IL1RAP RAMP1 CYP1A1 PIP ACLY CD200 TUBB2A S100A11
KPNA1 BAG2 FN1 PGGHG PDGFC SLC2A3 COL4A2 LIPG CXCL1 PFKP CYB5A DHRS2 RPS6KA3 PDE4DIP CYP51A1 HMGCS1 VSNL1 SAMD4A SQLE PTPRG DAD1 SMCO4 SERPINF1 RBMS1 YAP1
LRIG1 DHCR24 HTATIP2 GLA MYO1B ASPH TM4SF4 MYO5C EVL KIF5C SDCBP INHBB DNAJC6 INSIG1 CAPN3 IGHMBP2 FADS2 SPP1 TGFBR3 RDX ATP6V1H IARS2 SERPINA1 CDKN2A ETNPPL
MICB CTSZ TF TGFBR2 SFTPB METTL17 PLAAT3 PLP1 ADAMTS1 GSTT1 ATP6V1D SLC3A2 PTBP3 S100A2 STXBP6 KLK10 HSPA8 EBP DCLK1 CDH1 FAS KLF6 IL17RB AIDA SLC31A2
HMGCR TM7SF2 ABCC2 HSP90AA1 HIPK3 TNFRSF12A DHCR7 PGD FGFBP1 IKZF1 FDPS CNOT4 PPP3CA LRRN3 CHI3L2 CLPX IDI1 YWHAH ANXA3 COCH ZFP36L1 SYBU SCGB2A2 FASN ENO2
FDFT1 CD59 SORL1 ALDH1A1 ACTN1 ARL6IP5 MME ST14 SIRT3 CCK PKP2 TAGLN2 SCARB1 GSTA1 TRIM29 HDGFL3 SCD ANXA5 ELK3 MAB21L2 SGPP1 HACD3 LPIN1 INHBA MAPK1
ME1 NSG1 IRS2 PTBP2 SPATS2L PUF60 PITRM1 PDLIM1 GOLGA8A TNC MEX3C THBS2 INPP5F MSMO1 SRSF5 CAV2 NMB RUBCNL CXCL5 LDLR IFRD2 TRIM37 MCAM MICA KLK6
S100A10 SC5D KRT17 PAWR RDH11 STAT1 FADS1 PSAP NPC2 ALDH1A3 CAV1 SCGB1D2 ARPP19 ADK AQP4 NFIB MRPS16 MICALL1 EDNRB HS3ST2 UBE2E3 ACAT2 ALDOC TMEM135 SLC2A6
USP6NL LAMC2 SNX10 ALOX5 RNH1 CLDN1 MUC1 CX3CR1 ACACA CAPN1 ACSL1 HSD17B7 ZBED2 PLAU NSDHL PEA15 C1GALT1 DLAT OLFML2B TES MAFB PNPLA3 CRH LYN C1QTNF3
LTF PLK2 NUP58 NAP1L3 CTSV COL18A1 TNFAIP2 LEF1 PRKCH ICAM1 ELOVL5 EGR1 AEBP1 GNAS CAPN2 AK4 OXA1L CYP1B1 KLK5 LSS ACSL3
